Organism: Homo sapiens
Source: Enrichr library LINCS L1000 Chem Pert
Set type: genes differentially expressed after treatment with a drug or compound
Resource: https://clue.io/

Up-regulated or higher (73):
ABHD4, ARL6IP5, ASPM, AZGP1, BCL6, BTG1, C1S, CBLB, CCNG1, CDIPT, CDKN1B, CFH, COL3A1, CSGALNACT1, CXCL12, CXCL9, CXCR4, CYP1B1, DCN, DEFB1, DUSP1, FGL2, GBP2, GLUL, GPNMB,
GPRC5B, GPX3, HBP1, HECA, HERPUD1, HOXA5, HSD17B11, HSPA2, IGFBP5, IL17RB, INSIG1, KIF14, KIF20A, KLF9, MAP3K5, MFAP5, MGP, MTUS1, NDC80, NFIL3, NNMT, NUPR1, OXTR, PCM1, PDCD4,
PRAME, PROM1, PRSS21, QPRT, RAB13, RGS1, RGS2, RPS27L, SERPINA3, SESN1, SIDT2, SKAP2, SOD2, STOM, SYNE2, TCF4, TLE1, TMT1A, TNFAIP6, TNS1, TOP2A, TSC22D3, VAV3

Down-regulated or lower (123):
- CYTL1 (cytokine like 1)
- CAPN2 (calpain 2)
- CCL20 (C-C motif chemokine ligand 20)
- HES1 (hes family bHLH transcription factor 1)
- ODC1 (ornithine decarboxylase 1)
- HMGA2 (high mobility group AT-hook 2)
- SMAD7 (SMAD family member 7)
- AXL (AXL receptor tyrosine kinase)
- FOSL1 (FOS like 1, AP-1 transcription factor subunit)
- BMP2 (bone morphogenetic protein 2)
- BHLHE40 (basic helix-loop-helix family member e40)
- IER2 (immediate early response 2)
- PHLDA2 (pleckstrin homology like domain family A member 2)
- LPXN (leupaxin)
- SFTPA2 (surfactant protein A2)
- PLAUR (plasminogen activator, urokinase receptor)
- ITGA6 (integrin subunit alpha 6)
- FHL2 (four and a half LIM domains 2)
- SLC20A1 (solute carrier family 20 member 1)
- BEX1 (brain expressed X-linked 1)
- MX2 (MX dynamin like GTPase 2)
- EPHA2 (EPH receptor A2)
- TNFRSF12A (TNF receptor superfamily member 12A)
- IER3 (immediate early response 3)
- SERPINE1 (serpin family E member 1)
- UPP1 (uridine phosphorylase 1)
- JAG1 (jagged canonical Notch ligand 1)
- SRSF7 (serine and arginine rich splicing factor 7)
- PHLDA1 (pleckstrin homology like domain family A member 1)
- GLIPR1 (GLI pathogenesis related 1)
- PTX3 (pentraxin 3)
- ENO2 (enolase 2)
- HCAR3 (hydroxycarboxylic acid receptor 3)
- DUSP6 (dual specificity phosphatase 6)
- IL1B (interleukin 1 beta)
- SFTPB (surfactant protein B)
- SERPINB2 (serpin family B member 2)
- NXT1 (nuclear transport factor 2 like export factor 1)
- PLEK2 (pleckstrin 2)
- SDC4 (syndecan 4)
- DKK3 (dickkopf Wnt signaling pathway inhibitor 3)
- AMOTL2 (angiomotin like 2)
- DUOX2 (dual oxidase 2)
- FGFBP1 (fibroblast growth factor binding protein 1)
- DUSP4 (dual specificity phosphatase 4)
- ID4 (inhibitor of DNA binding 4)
- NQO1 (NAD(P)H quinone dehydrogenase 1)
- THBS1 (thrombospondin 1)
- HAS2 (hyaluronan synthase 2)
- SPRY2 (sprouty RTK signaling antagonist 2)
- CXCL3 (C-X-C motif chemokine ligand 3)
- HBB (hemoglobin subunit beta)
- CEACAM7 (CEA cell adhesion molecule 7)
- EREG (epiregulin)
- DUSP5 (dual specificity phosphatase 5)
- MUC5B (mucin 5B, oligomeric mucus/gel-forming)
- CCND1 (cyclin D1)
- CEACAM6 (CEA cell adhesion molecule 6)
- FERMT1 (FERM domain containing kindlin 1)
- STEAP1 (STEAP family member 1)
- ARHGEF2 (Rho/Rac guanine nucleotide exchange factor 2)
- LGALS3BP (galectin 3 binding protein)
- DUSP7 (dual specificity phosphatase 7)
- SMURF2 (SMAD specific E3 ubiquitin protein ligase 2)
- DKK1 (dickkopf Wnt signaling pathway inhibitor 1)
- BCAR3 (BCAR3 adaptor protein, NSP family member)
- SCG5 (secretogranin V)
- MYC (MYC proto-oncogene, bHLH transcription factor)
- RPIA (ribose 5-phosphate isomerase A)
- NT5E (5'-nucleotidase ecto)
- MAFF (MAF bZIP transcription factor F)
- EGR3 (early growth response 3)
- VEGFA (vascular endothelial growth factor A)
- LIF (LIF interleukin 6 family cytokine)
- CCN1 (cellular communication network factor 1)
- FEZ1 (fasciculation and elongation protein zeta 1)
- ALDH1A3 (aldehyde dehydrogenase 1 family member A3)
- HK2 (hexokinase 2)
- CXCL8 (C-X-C motif chemokine ligand 8)
- GEM (GTP binding protein overexpressed in skeletal muscle)
- EFHD2 (EF-hand domain family member D2)
- CMAHP (cytidine monophospho-N-acetylneuraminic acid hydroxylase, pseudogene)
- ADRB2 (adrenoceptor beta 2)
- NET1 (neuroepithelial cell transforming 1)
- RRS1 (regulator of ribosome synthesis 1)
- EIF4A1 (eukaryotic translation initiation factor 4A1)
- MAT2A (methionine adenosyltransferase 2A)
- F2RL1 (F2R like trypsin receptor 1)
- CXCL1 (C-X-C motif chemokine ligand 1)
- EMP1 (epithelial membrane protein 1)
- DCBLD2 (discoidin, CUB and LCCL domain containing 2)
- ADORA2B (adenosine A2b receptor)
- ELK3 (ETS transcription factor ELK3)
- INA (internexin neuronal intermediate filament protein alpha)
- MUC4 (mucin 4, cell surface associated)
- ADO (2-aminoethanethiol dioxygenase)
- KRT19 (keratin 19)
- DLC1 (DLC1 Rho GTPase activating protein)
- ZFP36L1 (ZFP36 like 1 zinc finger CCCH-type)
- MAGED1 (MAGE family member D1)
- LY86 (lymphocyte antigen 86)
- SERTAD2 (SERTA domain containing 2)
- CCN2 (cellular communication network factor 2)
- CEACAM5 (CEA cell adhesion molecule 5)
- ST3GAL5 (ST3 beta-galactoside alpha-2,3-sialyltransferase 5)
- ADM (adrenomedullin)
- EGR2 (early growth response 2)
- ZFP36 (ZFP36 zinc finger CCCH-type)
- SYNJ2 (synaptojanin 2)
- G0S2 (G0/G1 switch 2)
- IL1A (interleukin 1 alpha)
- NELL2 (neural EGFL like 2)
- JUN (Jun proto-oncogene, AP-1 transcription factor subunit)
- ENC1 (ectodermal-neural cortex 1)
- TRDV3 (T cell receptor delta variable 3)
- PLAU (plasminogen activator, urokinase)
- AKAP12 (A-kinase anchoring protein 12)
- HBEGF (heparin binding EGF like growth factor)
- POPDC3 (popeye domain cAMP effector 3)
- NAV3 (neuron navigator 3)
- L1CAM (L1 cell adhesion molecule)
- NRG1 (neuregulin 1)
- SLC16A3 (solute carrier family 16 member 3)

Gene set: LJP006 MCF10A 3H-AZD-7762-10
